# Rala Ralb Independently Ras GSE126794 2

Organism: Homo sapiens
Source: Enrichr library RNAseq Automatic GEO Signatures Human
Set type: genes differentially expressed between conditions of a GEO RNA-seq study

Up-regulated or higher (250):
ABCA1, ABCG1, ACBD5, ADAM9, AF011889.5, AMMECR1, AMPD3, ANKRD52, APBB3, APOBEC3F, APOL1, APOL2, APPL2, ARL2, ARSA, ARVCF, ASAH1, ASAP2, ASB16, ATG2A, ATG9A, ATP8A1, ATRN, ATXN1L, B4GALT3,
BMF, BMP2K, BNIP3L, BTBD7, C16orf54, C1orf54, CABLES1, CALCOCO1, CAPS, CASP8, CBLN3, CCNL2, CFLAR, CHIC1, CLDN14, CNTNAP1, COG4, COL6A4P2, CPEB3, CREBRF, CRLF2, CTC1, CUL7, CXCL10, CYB5R1,
DAG1, DDHD2, DENND10, DICER1, DNAJB9, DNASE1L1, DUSP5, DYRK1B, EI24, EMP3, ENTPD4, EZH1, FAAH2, FAM117A, FAM234A, FAM86B1, FAM86B3P, FAT1, FBXL8, FBXO10, FNDC3A, FNDC3B, FURIN, FYCO1, GAB1,
GABARAPL1, GALNT2, GALNT3, GARRE1, GNS, GOLGA1, GPR155, GRN, GTF2IP20, HERPUD1, HGSNAT, HIVEP1, HSF4, HSPG2, IFIT5, IFNAR1, IL21R, IL2RG, IL6ST, IRAK2, ISCU, ISG20, ITGAL, ITGAV, ITGB8,
IZUMO4, JAK3, JUP, KDM5B, KHNYN, KIAA0319L, KIAA1191, KLC4, LAMC1, LAPTM4A, LARGE1, LENG8, LGALS17A, LMBR1L, LRP10, LRRN2, MAN1A1, MAN1B1, MAP3K1, MAP3K12, MFSD12, MFSD8, MINK1, MRNIP, MTMR9,
MVP, MXD4, MYO5A, MYO7A, NCSTN, NECAP1, NEXMIF, NFKB2, NFKBIZ, NHLRC4, NLRP1, NMRK1, NRBP1, NSF, NUCB1, ORAI3, OS9, OTUD5, P2RX1, P2RX4, PAM, PBX2, PBXIP1, PCYOX1L, PDCD4,
PDLIM3, PECAM1, PFKFB2, PIK3IP1, PINK1, PLA2G15, PLAAT4, PLD2, PLEKHM1P1, PLXNA3, PLXNB2, PNPLA2, POU2AF3, PPP2R5B, PSAP, PTTG1IP, RAB11FIP2, RAB12, RAB24, RAB3B, RAB5B, RAB9A, RABL2B, RALGPS2, RASGRP3,
RCN1, RDH13, RELB, RMDN3, RND3, RNF19B, RP11-552F3.12, RUBCN, SDCBP, SEC31B, SELENOP, SELPLG, SEMA4A, SEMA4B, SEMA7A, SESN1, SGPL1, SIDT2, SLC30A4, SLC35E2B, SLC39A13, SMIM14, SMPD1, SNX30, SORT1,
SPPL2B, SQSTM1, ST3GAL5, ST6GAL1, ST6GALNAC4, STAT2, STX12, SUCO, SUMF2, SYNGR2, TAPBP, TBC1D17, TBC1D3D, TBC1D9, TBCEL, TCTA, TEP1, THBS3, TMBIM1, TMC6, TMCC1, TMEM127, TMEM245, TMEM63B, TNS3,
TOM1L2, TP53INP1, TPRG1L, TRAK2, TRIP10, TSPYL1, TUBGCP6, UBE2Z, UCP2, ULK1, VAV1, VMAC, VPS37C, VWA7, WBP1L, WDR45, WHRN, WNT5B, YPEL3, ZBTB18, ZER1, ZMIZ2, ZNF740, ZNF862, ZSWIM8

Down-regulated or lower (250):
ABHD16A, ACOT7, AHSA1, AKIRIN1, AKR1B1, ALDH1L2, ALDH9A1, ARHGAP10, ARPP19, ASNS, ATAD2, ATAD5, ATP5MK, ATP6V1B2, B4GALNT1, BIRC5, BLM, BLOC1S2, BRI3BP, C12orf75, C1QBP, CALU, CBX1, CBX3, CCM2,
CCNE1, CCR1, CCT2, CCT4, CDC45, CDCA7, CDK1, CDK2, CENPM, CHAF1B, CHERP, CKS1B, CKS2, CNDP2, COMMD3-BMI1, CORO1A, CPTP, CYB5B, DBR1, DCUN1D5, DHCR24, DHFR, DNAJA1, DNMT3B, DR1,
DSCC1, DTL, DUSP16, DUSP6, DUSP7, DUT, E2F2, E2F8, EAF1, ECHDC1, EEF1E1, EIF2AK1, EIF3C, EIF3CL, EIF4EBP1, ENC1, ERCC6L, ERI1, ESCO2, ETV5, EXO1, FABP5, FAM111B, FANCG, FBL,
FBXO5, FIRRM, FKBP4, FMNL1, G6PD, GALE, GARS1, GGA2, GINS3, GINS4, GMNN, GOLIM4, GOT2, GSTK1, GTF2A1, H2AZ1, HACD3, HAT1, HAUS1, HAUS7, HEMGN, HMGN2, HS2ST1, HSF2, HSP90AA1,
HSP90AB1, HSPA9, HSPBP1, HSPD1, HSPE1, HSPH1, IDI1, ILF2, ITGA8, JPT2, KCNQ5, KMO, KRAS, LDHA, LMNB1, LPXN, LRATD2, MAD2L1, MBNL3, MCM10, MCM2, MCM3, MCM4, MCM6, MCM7,
MCM8, MCMBP, MIDN, MIS18A, MMS22L, MORC1, MRPL42, MSH2, MTRR, NACC1, NCAPD3, NCAPG, NCAPH, NET1, NOB1, NSUN5, NUDT21, NUDT5, NUP37, ORC1, OXCT1, PA2G4, PANX1, PAQR4, PCLAF,
PCNA, PDS5A, PHGDH, PIGS, PKMYT1, PLCXD1, PNPO, PPP1CA, PPP3CA, PPP3R1, PRPF19, PSAT1, PSMG1, PSPH, RAB27A, RAB36, RAI14, RAP1B, RBBP7, RBBP8, RCC1, RCC2, RECQL4, RFC3, RFC4,
RPIA, RPS19BP1, RRM1, RRM2, RSU1, RUMY1, S100PBP, SAE1, SAPCD2, SCD, SEC62, SEH1L, SESN3, SET, SFXN1, SHCBP1, SHLD2, SHMT2, SKA1, SKA3, SLBP, SLC1A5, SLC20A1, SLC25A5, SLC29A1,
SLC39A8, SLC7A1, SLC7A11, SMC2, SMN2, SNRPE, SNRPG, SNRPN, SPC25, SPRED1, SPRED2, SRPK1, SRSF1, STK38L, STOML2, STRA13, SUZ12, TARS1, TCF19, TCOF1, TFDP1, THOC7, TIMELESS, TIPIN, TMEM106C,
TMPO, TNFRSF1B, TOMM5, TONSL, TOP2A, TPI1, TRIB3, TSPAN3, TUBA1B, TUBB, TYMS, UBE2T, UBR7, UCK2, UHRF1, UNG, VASH2, WDHD1, WLS, XRCC2, YARS1, ZDHHC7, ZNF263, ZNF444, ZWINT

Study: GSE126794
